Organism: Homo sapiens
Source: CM4AI KOLF21J CRISPRi Gene Perturbation Atlas, Harmonizome

Up-regulated genes (238):
ABCA8, ABCB11, ACBD6, ACSBG2, ACTL6B, ACTR10, ADAM20, ADAMTSL2, ADGRG3, ADH1A, ADRA1B, AGR3, ALDH4A1, ALDH8A1, ALG5, ALOX15, ANKRD61, APOBEC4, AQP5, ARHGDIG, ARL14EPL, ARL6, ART1, ASCL2, ATG4A,
ATOH8, BAHCC1, BBS5, BTBD19, BUD13, C17orf78, C2CD4B, CATSPERT, CCDC17, CCDC38, CCT8L2, CD177, CDC14C, CDC40, CEACAM20, CEACAM21, CFAP47, CIMIP3, CLDN16, CLDN2, CLDN22, CLDN23, COL15A1, CPLX1, CREB3L3,
CSTL1, CTSB, CTSO, CYP27B1, DAW1, DDX59, DHH, DLX5, DNAJB1, DRD2, DUSP10, DYDC2, ELOVL6, EPHA5, EPO, EPX, ERAS, EXTL1, FAM237B, FBXO47, FGF10, FGF9, FMO1, FMR1, FOXN4,
FRMD4B, FRMD7, FTSJ1, GABRA6, GATA2, GJC3, GLRX2, GNLY, GNRHR, GOLGA6D, GOLT1A, GPATCH11, GPR151, GPR37L1, GPR65, H1-2, H1-6, H2BK1, H4C1, HBZ, HIGD1C, HLA-B, HSPA8, HTRA3, IBSP,
ID2, IER3, IER5L, IFITM5, IL32, IL4I1, IRX1, ISLR, ITGAD, IZUMO4, KCNK7, KHDC3L, KL, KLHL34, KNG1, LCN15, LCN2, LCT, LOXHD1, LRRC3B, LRRC63, LST1, LYPD5, MACO1, MAP2K5,
MBOAT4, MCCD1, MEP1A, MLF2, MPP4, MRPL11, MUC1, MYO1D, NASP, NBN, NELL1, NFE2, NHERF2, NIBAN3, NTN5, NUDT18, NUDT22, OOSP1, OPRK1, OR1F1, OR2B6, OR52N1, OR8D4, ORM2, P2RX1,
PCDHAC2, PCDHB11, PCDHGB1, PCLO, PCYT2, PDE6A, PDE6C, PDE7B, PDZD9, PGLYRP1, PHLPP2, PIK3R6, PITX2, PIWIL1, PLAC8L1, PMP2, POTEJ, PRM1, PRORP, PRPF40A, PRR4, PSMA6, PSMD1, PTGS1, PYROXD2,
RADX, RAMP3, RANBP17, RASSF9, RGS22, RNASE11, RNF113A, RPGRIP1, RS1, RSAD2, RTBDN, S100B, SETD4, SFTPD, SFXN3, SHOX, SIRAL2, SLC10A4, SLC10A6, SLC24A5, SLC2A7, SLC46A2, SLC5A8, SNRPN, SNTA1,
SNX31, SPAAR, SRCAP, SRM, STIM1, STMN2, SYNCRIP, TEX101, TEX46, THRSP, TIGD3, TKTL1, TM4SF1, TMEM275, TMEM35A, TMPRSS15, TNFSF10, TNIP3, TOMM20L, TPR, TRIM10, TRIM55, TTC36, UBA7, UPK1A,
UPK3A, UXS1, VSX2, VWA7, WARS2, WNT4, ZAN, ZAP70, ZNF221, ZNF534, ZNF575, ZNF98, ZUP1

Silenced gene: TMEM238
